Organism: Homo sapiens
Source: Harmonizome dataset Carcinogenome Chemical Perturbation Carcinogenicity Signatures
Set type: small molecule perturbation
Association: gene-small molecule perturbation associations by differential expression of gene following small molecule perturbation
Measurement: gene expression by L1000 assay

Increased expression (40):
- ABCC5 (ATP binding cassette subfamily C member 5)
- CDPF1 (cysteine rich DPF motif domain containing 1)
- LCN2 (lipocalin 2)
- ZNF589 (zinc finger protein 589)
- ABHD4 (abhydrolase domain containing 4, N-acyl phospholipase B)
- GSTZ1 (glutathione S-transferase zeta 1)
- DCUN1D4 (defective in cullin neddylation 1 domain containing 4)
- NOTCH1 (notch receptor 1)
- MLLT11 (MLLT11 transcription factor 7 cofactor)
- CCNF (cyclin F)
- RPP38 (ribonuclease P/MRP subunit p38)
- PPARG (peroxisome proliferator activated receptor gamma)
- BZW2 (basic leucine zipper and W2 domains 2)
- CHMP6 (charged multivesicular body protein 6)
- NR1H2 (nuclear receptor subfamily 1 group H member 2)
- MOK (MOK protein kinase)
- PNKP (polynucleotide kinase 3'-phosphatase)
- ATP11B (ATPase phospholipid transporting 11B (putative))
- NOL3 (nucleolar protein 3)
- DDB2 (damage specific DNA binding protein 2)
- TXNRD1 (thioredoxin reductase 1)
- GATA2 (GATA binding protein 2)
- KIFBP (kinesin family binding protein)
- ANO1 (anoctamin 1)
- INPP1 (inositol polyphosphate-1-phosphatase)
- FOSL1 (FOS like 1, AP-1 transcription factor subunit)
- TUBB6 (tubulin beta 6 class V)
- ABCB6 (ATP binding cassette subfamily B member 6 (LAN blood group))
- TIMM17B (translocase of inner mitochondrial membrane 17B)
- SSBP2 (single stranded DNA binding protein 2)
- HYAL2 (hyaluronidase 2)
- MYLK (myosin light chain kinase)
- NANOS3 (nanos C2HC-type zinc finger 3)
- MICALL1 (MICAL like 1)
- RRS1 (regulator of ribosome synthesis 1)
- FZD1 (frizzled class receptor 1)
- PHLDA3 (pleckstrin homology like domain family A member 3)
- COLGALT1 (collagen beta(1-O)galactosyltransferase 1)
- BAX (BCL2 associated X, apoptosis regulator)
- PRKCH (protein kinase C eta)

Decreased expression (33):
- ZW10 (zw10 kinetochore protein)
- PCNA (proliferating cell nuclear antigen)
- C5 (complement C5)
- PKIG (cAMP-dependent protein kinase inhibitor gamma)
- LOC124907782 (dual specificity protein phosphatase 22)
- ADI1 (acireductone dioxygenase 1)
- FASTKD5 (FASTK mitochondrial RNA regulator 5)
- CCNB1 (cyclin B1)
- IARS2 (isoleucyl-tRNA synthetase 2, mitochondrial)
- DNAJA3 (DnaJ heat shock protein family (Hsp40) member A3)
- PPP2R5E (protein phosphatase 2 regulatory subunit B'epsilon)
- LDHD (lactate dehydrogenase D)
- PEG10 (paternally expressed 10)
- FDFT1 (farnesyl-diphosphate farnesyltransferase 1)
- ST6GALNAC2 (ST6 N-acetylgalactosaminide alpha-2,6-sialyltransferase 2)
- DNM1L (dynamin 1L)
- C2CD5 (C2 calcium dependent domain containing 5)
- PDHX (pyruvate dehydrogenase complex component X)
- HERPUD1 (homocysteine inducible ER protein with ubiquitin like domain 1)
- ASAH1 (N-acylsphingosine amidohydrolase 1)
- MSRA (methionine sulfoxide reductase A)
- HMGCR (3-hydroxy-3-methylglutaryl-CoA reductase)
- EGF (epidermal growth factor)
- AZGP1 (alpha-2-glycoprotein 1, zinc-binding)
- CASP7 (caspase 7)
- TCTN1 (tectonic family member 1)
- GDPD5 (glycerophosphodiester phosphodiesterase domain containing 5)
- ANO10 (anoctamin 10)
- SNX11 (sorting nexin 11)
- ETS1 (ETS proto-oncogene 1, transcription factor)
- EIF5 (eukaryotic translation initiation factor 5)
- CRELD2 (CRELD disulfide isomerase 2)
- PSRC1 (proline and serine rich coiled-coil 1)

Set: CRCGN013_HEPG2_24H:K15
DMBA 9.9 um perturbation at 24 h in HEPG2 (Carcinogenome)
